# Trametinib_LS 180

Organism: Homo sapiens
Source: Harmonizome dataset Tahoe Therapeutics Tahoe 100M Perturbation Atlas
Set type: drug perturbation
Association: gene-drug perturbation associations by differential expression of gene following drug perturbation
Measurement: gene expression by RNA-seq

Trametinib perturbation in LS 180 cell line (Tahoe Therapeutics)

Increased expression (100):
SLC12A2, MUC13, MYO1E, ETS2, MYH14, EXT1, MUC6, LGR4, FOXP1, SHROOM3, CACNB2, FTH1, ZBTB20, DSPP, PTEN, VEGFA, MYH9, SPATS2L, NEDD4L, NALF1, PARD3B, ITPR2, PRELID2, RPL3, POF1B,
USP54, ELF3, PELI1, AGAP1, EEF2, ARHGAP42, LURAP1L, ATP10B, PDZD8, NRXN3, ARID5B, NFAT5, PTPRR, VCL, PIP5K1B, MUC17, DUSP16, INSIG1, ADD3, ACTG1, SPTBN1, RNF213, PALLD, ATXN1, ATP8A1,
ANXA11, SH3RF2, TACC2, MECOM, RAD51B, STK38L, NAALADL2, MYO5B, MACC1, TMEM45B, ZNF91, ETV6, CCSER1, LOC102724023, CLOCK, ST14, TMPRSS2, DNM2, TRPS1, TSPAN8, VAV3, FHL2, PCK1, CSTPP1, TNS3,
HIVEP2, PCSK5, EEF1A1, SORBS1, ARHGEF10L, CEMIP2, CDK19, PRSS23, SAMD4A, SOX4, JUN, SPTAN1, DENND4C, CDH17, MYO1D, PDXK, ZC3H12B, LRATD1, CLIC5, PTPRB, PLXNB2, UGT1A6, ZFP36L2, BCKDHB, PDLIM5

Decreased expression (100):
- HSP90B1 (heat shock protein 90 beta family member 1)
- HSPA5 (heat shock protein family A (Hsp70) member 5)
- SLC7A11 (solute carrier family 7 member 11)
- ANXA2 (annexin A2)
- CEMIP (cell migration inducing hyaluronidase 1)
- TNS4 (tensin 4)
- ANTXR2 (ANTXR cell adhesion molecule 2)
- GAPDH (glyceraldehyde-3-phosphate dehydrogenase)
- GMDS (GDP-mannose 4,6-dehydratase)
- ASPH (aspartate beta-hydroxylase)
- ONECUT3 (one cut homeobox 3)
- GOLGA4 (golgin A4)
- FLNB (filamin B)
- PTMA (prothymosin alpha)
- GREB1L (GREB1 like retinoic acid receptor coactivator)
- H1-0 (H1.0 linker histone)
- CADPS (calcium dependent secretion activator)
- CANX (calnexin)
- KIF5B (kinesin family member 5B)
- FAT1 (FAT atypical cadherin 1)
- TAF1D (TATA-box binding protein associated factor, RNA polymerase I subunit D)
- BIRC6 (baculoviral IAP repeat containing 6)
- HSPD1 (heat shock protein family D (Hsp60) member 1)
- HSP90AB1 (heat shock protein 90 alpha family class B member 1)
- KRT18 (keratin 18)
- LRCH1 (leucine rich repeats and calponin homology domain containing 1)
- MED13L (mediator complex subunit 13L)
- TPT1 (tumor protein, translationally-controlled 1)
- ITGA2 (integrin subunit alpha 2)
- LMO7 (LIM domain 7)
- AGR2 (anterior gradient 2, protein disulphide isomerase family member)
- FERMT1 (FERM domain containing kindlin 1)
- IARS1 (isoleucyl-tRNA synthetase 1)
- FBXW7 (F-box and WD repeat domain containing 7)
- EIF1 (eukaryotic translation initiation factor 1)
- ARHGAP5 (Rho GTPase activating protein 5)
- TNFRSF10B (TNF receptor superfamily member 10b)
- ZFAND3 (zinc finger AN1-type containing 3)
- GPHN (gephyrin)
- AP3B1 (adaptor related protein complex 3 subunit beta 1)
- TOP1 (DNA topoisomerase I)
- TPM4 (tropomyosin 4)
- STT3B (STT3 oligosaccharyltransferase complex catalytic subunit B)
- SEC31A (SEC31 homolog A, COPII component)
- SPRED1 (sprouty related EVH1 domain containing 1)
- GDF15 (growth differentiation factor 15)
- KDM3A (lysine demethylase 3A)
- MGAT5 (alpha-1,6-mannosylglycoprotein 6-beta-N-acetylglucosaminyltransferase)
- RBM39 (RNA binding motif protein 39)
- EHBP1 (EH domain binding protein 1)
- TMSB10 (thymosin beta 10)
- TGFBR2 (transforming growth factor beta receptor 2)
- RAB1A (RAB1A, member RAS oncogene family)
- ITPRID2 (ITPR interacting domain containing 2)
- NFIA (nuclear factor I A)
- DCBLD2 (discoidin, CUB and LCCL domain containing 2)
- FOXO1 (forkhead box O1)
- NCOR1 (nuclear receptor corepressor 1)
- RPS6 (ribosomal protein S6)
- SCD (stearoyl-CoA desaturase)
- CCND1 (cyclin D1)
- GCC2 (GRIP and coiled-coil domain containing 2)
- UBA6 (ubiquitin like modifier activating enzyme 6)
- PDIA4 (protein disulfide isomerase family A member 4)
- PGK1 (phosphoglycerate kinase 1)
- RNF145 (ring finger protein 145)
- ARF1 (ARF GTPase 1)
- RPLP1 (ribosomal protein lateral stalk subunit P1)
- GARS1 (glycyl-tRNA synthetase 1)
- PDIA3 (protein disulfide isomerase family A member 3)
- RBPJ (recombination signal binding protein for immunoglobulin kappa J region)
- RAD21 (RAD21 cohesin complex component)
- SLC38A1 (solute carrier family 38 member 1)
- WDR45B (WD repeat domain 45B)
- BZW1 (basic leucine zipper and W2 domains 1)
- SLC38A2 (solute carrier family 38 member 2)
- TANC1 (tetratricopeptide repeat, ankyrin repeat and coiled-coil containing 1)
- RRBP1 (ribosome binding protein 1)
- ESYT2 (extended synaptotagmin 2)
- S100P (S100 calcium binding protein P)
- CNOT2 (CCR4-NOT transcription complex subunit 2)
- PKM (pyruvate kinase M1/2)
- HSD17B12 (hydroxysteroid 17-beta dehydrogenase 12)
- MDM2 (MDM2 proto-oncogene)
- PPP2R5C (protein phosphatase 2 regulatory subunit B'gamma)
- FNDC3B (fibronectin type III domain containing 3B)
- TTC3 (tetratricopeptide repeat domain 3)
- MON2 (MON2 regulator of endosome-to-Golgi trafficking)
- ARHGAP12 (Rho GTPase activating protein 12)
- SPRED2 (sprouty related EVH1 domain containing 2)
- DSCAM (DS cell adhesion molecule)
- NAP1L1 (nucleosome assembly protein 1 like 1)
- GFPT1 (glutamine--fructose-6-phosphate transaminase 1)
- SHB (SH2 domain containing adaptor protein B)
- SETD5 (SET domain containing 5)
- PTPN12 (protein tyrosine phosphatase non-receptor type 12)
- PHLDA1 (pleckstrin homology like domain family A member 1)
- BACE2 (beta-secretase 2)
- RREB1 (ras responsive element binding protein 1)
- OGA (O-GlcNAcase)
